Organism: Mus musculus
Source: Enrichr library SysMyo Muscle Gene Sets
Set type: genes differentially expressed in disease samples or models against controls
Resource: http://sys-myo.rhcloud.com/

Up-regulated or higher (78):
- Hikeshi (heat shock protein nuclear import factor)
- B2m (beta-2 microglobulin)
- Mlf1 (myeloid leukemia factor 1)
- Mat2a (methionine adenosyltransferase 2A)
- Rdx (radixin)
- Zfhx2 (zinc finger homeobox 2)
- Pcx (pyruvate carboxylase)
- Neb (nebulin)
- Hacd1 (3-hydroxyacyl-CoA dehydratase 1)
- Myhas (myosin heavy chain gene antisense RNA)
- Zfp1006 (zinc finger protein 1006)
- AF251705
- Capza2 (capping actin protein of muscle Z-line subunit alpha 2)
- Hoxd8 (homeobox D8)
- Adgre1 (adhesion G protein-coupled receptor E1)
- Gzma (granzyme A)
- Cd209g (CD209g antigen)
- Casp7 (caspase 7)
- Zfp386 (zinc finger protein 386 (Kruppel-like))
- Dram2 (DNA-damage regulated autophagy modulator 2)
- Prss23 (serine protease 23)
- Gm11451 (predicted gene 11451)
- Igfbp5 (insulin-like growth factor binding protein 5)
- Mylpf (myosin light chain, phosphorylatable, fast skeletal muscle)
- Fam78a (family with sequence similarity 78, member A)
- Cfp (complement factor properdin)
- Usp25 (ubiquitin specific peptidase 25)
- Lrif1 (ligand dependent nuclear receptor interacting factor 1)
- Psmd6 (proteasome (prosome, macropain) 26S subunit, non-ATPase, 6)
- Rps24-ps3 (ribosomal protein S24, pseudogene 3)
- Plekha3 (pleckstrin homology domain containing A3)
- Qser1 (glutamine and serine rich 1)
- Sgk1 (serum/glucocorticoid regulated kinase 1)
- Thoc7 (THO complex 7)
- Ly86 (lymphocyte antigen 86)
- Tob1 (transducer of ErbB-2.1)
- Smim10l1 (small integral membrane protein 10 like 1)
- Tlcd4 (TLC domain containing 4)
- Xbp1 (X-box binding protein 1)
- Rheb (Ras homolog enriched in brain)
- Calm1 (calmodulin 1)
- Dcun1d5 (defective in cullin neddylation 1 domain containing 5)
- Vapa (vesicle-associated membrane protein, associated protein A)
- Tomm7 (translocase of outer mitochondrial membrane 7)
- Cnbp (cellular nucleic acid binding protein)
- Slc38a4 (solute carrier family 38, member 4)
- Gm12115 (predicted gene 12115)
- Plac8 (placenta-specific 8)
- Asb13 (ankyrin repeat and SOCS box-containing 13)
- Csde1 (cold shock domain containing E1, RNA binding)
- Irf7 (interferon regulatory factor 7)
- Fkbp3 (FK506 binding protein 3)
- Hoxd10 (homeobox D10)
- Lgalsl (galectin like)
- 4833439L19Rik (RIKEN cDNA 4833439L19 gene)
- Skp1 (S-phase kinase-associated protein 1)
- Stbd1 (starch binding domain 1)
- Ell2 (elongation factor for RNA polymerase II 2)
- Trappc6b (trafficking protein particle complex 6B)
- Gm9794 (predicted pseudogene 9794)
- Clint1 (clathrin interactor 1)
- Gtf2a2 (general transcription factor II A, 2)
- Filip1l (filamin A interacting protein 1-like)
- Ifi44 (interferon-induced protein 44)
- Apobec2 (apolipoprotein B mRNA editing enzyme, catalytic polypeptide 2)
- Fos (Fos proto-oncogene, AP-1 transcription factor subunit)
- Commd3 (COMM domain containing 3)
- Tmco1 (transmembrane and coiled-coil domains 1)
- Anapc10 (anaphase promoting complex subunit 10)
- Marcksl1 (MARCKS-like 1)
- Abhd17b (abhydrolase domain containing 17B)
- Saa3 (serum amyloid A 3)
- Tmem126a (transmembrane protein 126A)
- Slc22a29 (solute carrier family 22. member 29)
- Atp5pf (ATP synthase peripheral stalk subunit F6)
- Rai2 (retinoic acid induced 2)
- Ccl5 (C-C motif chemokine ligand 5)
- Tmed10 (transmembrane p24 trafficking protein 10)

Gene list: MGS1397 Murine muscle 4 post treatment TLR4 agonist GLA v control PBS treated GSE43373
Study: GSE43373
